# DAPT Cochlea 10 uM Post natal day 5 GSE83340

Organism: Mus musculus
Source: Enrichr library RNA-Seq Disease Gene and Drug Signatures from GEO
Set type: genes differentially expressed between conditions of a GEO RNA-seq study
Resource: http://www.ncbi.nlm.nih.gov/geo/

Up-regulated or higher (871):
Aif1l, Rps2-ps10, Pdgfra, Slc27a1, Dhcr24, Clic6, Fbxo32, Atf7ip, Efemp1, Sqle, Hhatl, Fzd9, Ralgapa1, Pdia6, Cyp26b1, Mia, Twsg1, Nsd1, Cdip1, Kmt2e, Ift80, Jcad, Pdlim5, Gpnmb, Myo6,
Tacc2, Sms, Cpeb4, Dpysl2, Txndc16, Slc5a3, Slc38a10, Zbtb47, Gabarapl1, Sacs, Srsf11, Cyp1b1, Rpn2, Olfm2, Nek1, Pcdh15, Laptm4a, BB114814, Sh3pxd2a, Gm45038, Sfrp1, Colec12, Atp1b1, Sptbn1, Sema3d,
mt-Atp6, Tet2, Nalcn, Tent5a, Fgd4, Gm37515, Tlcd1, Rpn1, Sgk1, Nqo1, Fzd3, Epb41, Psg16, AC182748, Tmem229a, Tmprss2, Rpl10, Ldlrad3, mt-Atp8, Serinc3, Tmem176a, Zbtb20, Six1, Mybpc1, Saxo6,
Srrm1, Kat6b, Dnm1, Unc5b, Cd2ap, Cpne8, Pcyt2, Msi2, Fnip1, Golgb1, Hmgcr, Smo, Atp11a, Rps6ka3, Npepps, Tm9sf2, Kcnh6, Hexa, Ttc3, Cyb5b, Degs1, Arsa, Plec, Mme, Tnfrsf19,
Anxa2, Cdh11, Map1b, Slc44a1, Fth1, Slc1a2, Zfp638, Ibsp, Hmga1, Thsd4, Phka1, Serpinh1, Slc7a1, Fads1, Sqstm1, Psme4, Atf4, Rbm5, Bcl2l11, Pikfyve, Fshb, Lars2, Brwd1, Myo5a, Bmf,
Plxna1, mt-Nd4, Arap2, Myo9a, Atrx, Ank3, Nucb1, Cyp51, Abcc5, Dusp11, Dclk1, Ctnnb1, H13, Mycbp2, Nav3, GM15662, Herc4, Ctsa, Sc5d, Prrc2c, Zfr, Cdh6, Gm5641, Rsrp1, Etl4,
Noct, Tmem117, GM21962, Ahnak2, Lmna, Cdk14, Cd81, Kdm5b, Mid1, Atf2, Col4a5, Akap12, Fat1, Fgfr4, Huwe1, Ca2, Sipa1l1, Clcn6, Srebf2, Unc13b, Col1a2, Rab11fip4, Tjp1, Enpp1, Tpm4,
Otoa, Luc7l2, Mbtd1, Fmn1, Maged1, Fgfr1, Tectb, Srsf3, Fus, Scara3, Usp53, Nmt1, Iqgap1, Uap1l1, Pogz, Rragd, Padi2, Ccni, Macf1, Rtn4, Cntn3, Xpo7, Robo2, Ddr2, Mroh1,
Smpd3, C1s1, Gm525, Plekhm2, Son, Hsd17b11, Gata3, Mvd, Cd44, Npnt, Ubc, Leng8, Ogt, Itprid2, Mpzl2, Cxadr, Mob1b, Senp7, Ywhaz, Clu, Slc6a6, Sh3bgrl3, Gm29216, Tapbp, Parva,
Sorbs2, Agt, mt-Nd1, Grina, Phex, Birc6, Cpz, Adgrl3, Slco3a1, Ddost, Coch, Gm43302, Pbx1, Gm28438, Fbln1, Rere, Lacc1, Herc1, Usp34, mt-Nd2, Fubp1, Arhgap5, Igf1r, Spns1, S100a10,
Scd2, Caprin1, Ptpn14, Isl1, Shisa5, Slco1c1, Emp3, Nbeal1, Kmt2a, Gigyf1, Cnn3, Fzd1, Pcm1, Ahrr, Bend4, Igfbp5, Nkd2, Myadm, Slc8a3, Rell1, Dio2, Trpm3, Carmil1, Ucp2, Ctsd,
Nfe2l2, Tab2, Ttyh3, Acaca, Tbx1, Apoe, Klf6, Zcchc7, Tgfbr3, Lmo7, Rab5b, Nfib, Lrp1, Scin, Tgfbr1, Thbs1, Fxyd6, Abi3bp, Asah1, Eeig2, Rabgap1l, Lamb2, Svil, Itgbl1, Epha7,
Hspa5, Shc4, Hsp90ab1, Arl6ip5, Trp53inp1, Tnrc6a, Gdf10, Mtus1, Pcmtd1, Fbxo2, Lgr4, Lum, Sec61a1, Nhsl1, Spcs2, Rab7, mt-Cytb, Tecr, Ankrd17, Rps18, H2-D1, Lox, Nr2f1, Eef2k, Cd24a,
Fmnl2, Dhcr7, Atp8a1, Mga, Lbh, AC132444, Ptma, Hsd17b7, Tnrc6b, Ap3d1, Ppib, Acan, Idi1, Epyc, Map4k4, Adgra3, Nipbl, Tnik, Ctsl, Ifi30, Krit1, Shc1, Renbp, Gaa, Eln,
Col11a1, Raph1, Psap, B2m, Phip, Cfh, Dnajc3, Cpxm2, Arhgap35, Sned1, Pabpc1, Atp6ap2, Cited2, Tmprss9, N4bp2, Gm43960, Erbin, Mkln1, Kcnj16, Ano6, Canx, Vcan, Cltc, GM21897, Gramd1b,
Irx3, Bptf, Atp1a1, Slc12a7, Ash1l, Magt1, Zfand5, Tulp4, Tmprss3, Kif2a, Atp6v1b2, Cd63, Sdcbp, Bmpr1a, Gpam, Bcat2, Sbf2, Aldh3a1, Ergic3, Pign, Cyb5r4, Ube2d3, Dazap2, Ptp4a2, Sesn3,
Fzd10, Ldlr, Atp5f1b, Pik3r1, Capn6, Atp6v0b, Klhl24, Twf1, Fzd7, Prdm11, Clk1, Srgap1, Kmt2c, Sft2d2, Dpp7, Ralgapa2, Srsf5, Sh3d19, Fam180a, Pdia4, Crebrf, Atxn2l, Ubr5, Tsc22d1, Mpzl1,
Acly, Tspan8, Phospho1, Itpkb, Ptpru, Smim14, Anxa5, Scpep1, Hnrnph1, Col16a1, Eml4, Saraf, Slc35f5, Myo1e, Tmem176b, Pgm5, Pam, Cnppd1, Zswim8, Med14, Cldn9, Atp1a2, Tnfrsf11b, Slco5a1, Dstn,
Dcn, Nbea, Synj2, Aacs, Enpp2, Fndc3a, Akt2, Utrn, Sash1, Gbp10, Apbb2, Chd9, Nr2f2, Arpc5, Cntnap4, Aplp2, Hmgcs1, Gabarap, Crebbp, Zfp36l2, Nktr, Cav1, Cp, Tiparp, Ptpn23,
mt-Co1, Slc38a2, Plod2, Ppp2r5a, Map4k3, Ssr2, Slc16a2, Ier3, Col27a1, Stt3a, Acss3, Arrdc4, Prxl2a, Slc44a2, Nfia, Pgrmc1, Gm17132, Ifnar1, Cdk19, Stt3b, Slc38a6, Rc3h2, Luc7l3, Glmp, Adcy7,
Slc16a1, Col9a3, Mt1, Coro1b, Rfx3, Arhgap20, Tgfb2, Wwc1, Phf3, Itga8, Chd2, Dbi, Lgr5, Trabd2b, Trappc10, Cpa6, Fat4, Ppp1cb, Gjb6, Itih5, Adamtsl1, Nedd9, Kank1, Rhou, Cyp1a1,
Cobll1, Ccp110, Rfx7, Gsn, Gns, Bmpr2, Lss, Acat2, Abhd2, Elovl6, Idh1, Clasp1, Parm1, Efhd1, Kif5b, Hnrnpa2b1, Pld3, Zfp280d, Trim24, Igf2, Zfp36l1, Lclat1, Wdfy3, Neo1, Lrp4,
Otogl, Kif1a, Col2a1, Plet1, Cpd, Eef1a1, Lrba, Aff4, Sptb, Tmed10, Ttc14, Smg1, Col24a1, Csde1, Mfsd1, Nckap1, Nsdhl, Pik3r5, Pdia3, Sorbs1, Trim2, Rab11b, Ctsb, Wapl, Sik2,
Junb, Derl1, Tcf4, mt-Nd4l, Scd1, Otor, Otog, Tax1bp1, Fads2, Tpp1, Ubb, Gnaq, Eya1, Pank3, Rasgrp1, Scara5, Wfdc2, Ctns, Tmod1, Rai14, Rab14, Sat1, Hsd17b12, Col9a2, Gxylt2,
Clcn7, Fam107a, Nrep, Sfpq, Pds5a, Ptn, Ackr3, GM21750, App, Runx2, Nfat5, 6820431F20Rik, Slc12a2, Ecel1, Nedd4, Epcam, Syne2, Mt2, Appl2, Thrb, Atp6v0c, Mmp2, Socs3, Rb1cc1, Dtx3,
Strbp, Sgpl1, Rassf2, Atp2b1, Ccdc50, Fdps, Gm42669, D630045J12Rik, Dynlt1c, Abca2, Gm43540, Tecta, Wdr26, Itm2b, Lrrc8b, Pltp, Nrip1, Spg21, Glud1, Dgkb, Ccnt2, Slc7a2, Notum, Thsd7b, Enpp5,
Cavin2, Wnk1, Npc2, Adam10, Timp2, Snhg11, Atp6v1a, Hsp90b1, Cic, Calr, Hspa2, Sulf2, Pum2, Rpl10-ps3, Kdsr, Dlg1, Rbm25, Mindy2, Gm42927, Vat1, Ctnnd1, Nrbp2, Tmcc1, Plekhb1, Dnaja1,
Ddx5, Mcoln1, Actg1, Tia1, Bltp1, Hif1a, Zeb2, Nfatc2, Ahnak, 9930111J21Rik2, Met, Rab3gap1, Calm2, Afap1, Steap3, Mdm4, Gm44715, Pnisr, Dapk1, Zbed6, Clic4, Tkt, Nptx1, Cnot1, Icam1,
Eps15, Hyou1, Mef2a, Rev3l, Sec62, Soat1, Ptpn13, Cd9, Rttn, Traf5, Ablim1, Dst, Dpp4, Atp13a3, Caps2, Pcdh7, Pitpnc1, Zhx3, Fasn, Fn1, AI593442, Gas2, Cdkn1c, Pde4b, Col9a1,
Insig1, Pip4p1, Plcd3, Trip12, Ypel2, Fdft1, Zdhhc21, Kctd12, Gprc5b, Taf3, Cntn4, H2-K1, Gm37102, Kdm5a, Anxa1, Amd1, Oxct1, Arid4b, Msmo1, Gcnt1, Alg2, Matr3, Lad1, Mlxip, Gm21769,
Rapgef3, Nopchap1, Cdkn1a, Tnrc18, Hivep1, Pebp1, Gm17131, Eno2, Pgm2l1, Slc25a36, Fnbp1l, Ccn3, Dlk1, Ptbp1, Dock7, Acsl3, Foxo3, Slc1a3, Unc5c, Pak3, Cdh1, Tspyl2, Camta1, Lamp1, Lpin1,
Lamc1, Mfap2, Stard4, Jmjd1c, Akap13, Impact, Igdcc4, Gnas, Pkp4, Washc2, Wls, Lingo1, Scube2, Setd5, Mmachc, Aqp1, H3f3b, Lpp, Gm42785, Sulf1, Eya4, Nebl, Pcolce2, Scarb1, Bdh1,
Gm21092, Qki, Ly6g6c, Atp2a2, Muc15, Ebf1, Lamp2, Slfn9, Ankhd1, Med13, mt-Nd5, Cyfip2, Fgfr2, Elmo1, Glrb, Atp6ap1, Flcn, Itga10, Tead1, Srrm2, Taok1, Zfhx4, Cop1, Calm1, Slit3,
Sdk2, Hnrnpa3, Vim, Tm7sf2, Washc5, Cat, Tenm4, GM10800, Mast4, Hook3, Far1, Otol1, Csnk1a1, Gjb2, Tmem72, P2rx4, Exoc3, Ubn2, Rbm39, Copa, Tmem65, Arfgef1, H1f0, 5730480H06Rik, Ctdsp2,
Acss2, AW549877, Etnk1, Pla2r1, Pole, Rpl4, Gdpd5, Nrp2, Nkd1, Frmd4b, Hspa4l, Aebp1, Akap9, Mat2a, mt-Nd6, Atp11b, Ptprq, Eif4g2, Tmbim1, Nsmaf, Ftl1

Down-regulated or lower (923):
2310022B05Rik, 2510039O18Rik, Rexo5, Bltp2, Mtrfr, 4930523C07Rik, 5031439G07Rik, 9530068E07Rik, Abat, Abca1, Abce1, Abcg1, Abhd17c, Abhd4, AC149090, Acadvl, Ackr3, Aco2, Acot7, Actb, Actn4, Acy3, Adam19, Adamts1, Adamts10,
Adgre1, Adgre5, Adgrg6, Ago1, Agpat5, Agr3, Agrn, AI464131, Akap12, Aldh1a3, Aldh2, Aldh9a1, Aldoc, Ammecr1l, Amot, Amotl1, Anapc1, Anapc5, Ank2, Ankrd50, Ankrd6, Anks1b, Antxr1, Anxa6, Apc,
Apod, Appbp2, Aqp4, Arf4, Arhgap26, Arhgap27, Arhgap28, Arhgap29, Arhgap31, Arhgap44, Arhgdia, Arhgef17, Arhgef25, Arhgef40, Arid1a, Arsb, Asrgl1, Atf6, Atp11a, Atp13a2, Atp1b2, Atp5f1e, Atp5mc3, Atp6ap1, B3galt5,
Bcan, Bcar3, Bche, Bcl2, Bgn, Bicc1, Bmp1, Bmp5, Bmp6, Bmpr2, Boc, Brd2, Bsg, Btg1, Btg2, Bzw1, C1qtnf1, C1qtnf6, Ca3, Cald1, Calm1, Calm2, Calm3, Calu, Camsap2,
Cap2, Caprin1, Ca14, Cask, Cast, Cbx5, Ccdc136, Ccdc80, Ccn4, Ccna2, Ccnd2, Cct2, Cct5, Cct7, Cd200, Cd38, Cd47, Cd9, Cdc123, Cdc14a, Cdc50a, Cdk2ap1, Cdkn1a, Cdkn1b, Cdon,
Celf2, Celsr2, Cemip, Cep41, Cep43, Cfl1, Chad, Chd9, Chpf, Chst1, Chst2, Chsy1, Ciapin1, Cipc, Ckap4, Ckap5, Ckb, Clca2, Clca3a2, Clcn5, Cldn12, Clic1, Clic4, Clip2, Clstn1,
Cmas, Cmklr1, Cmtm4, Cnot12, Coch, Col11a1, Col11a2, Col14a1, Col15a1, Col18a1, Col1a1, Col23a1, Col26a1, Col4a1, Col4a2, Col4a3, Col4a4, Col5a1, Col5a2, Col5a3, Col6a1, Col6a2, Col6a3, Col6a6, Col8a1,
Colgalt2, Copa, Copb2, Copg1, Cox8a, Cpd, Cpe, Cpm, Cpxm1, Creb3l1, Creb3l2, Crhr1, Crim1, Crym, Cst3, Ctsb, Ctsc, Cul1, Cwc22, Cx3cl1, Cybrd1, Cyfip2, Cyria, D430041D05Rik, D630003M21Rik,
Daam2, Dalrd3, Dbi, Dbn1, Dclk1, Dct, Ddah1, Ddb1, Ddx39b, Ddx46, Dennd2a, Dhx33, Dlgap4, Dmp1, Dnaaf5, Dnaja1, Dnajc6, Dnmt1, Dock5, Dock6, Dpy19l1, Dusp1, Dusp6, Dync1h1, Dync1i1,
Ednra, Ednrb, Eef1a1, Eef1b2, Eef1g, Eef2, Eeig1, Efhd1, Efr3b, Egfl6, Egfr, Egln1, Egr1, Eif4a1, Eif4a2, Eif4g1, Eif4g2, Eif4g3, Eif5a, Elmo2, Emc3, Emid1, Emilin1, Emilin2, Emp1,
Endod1, Eng, Enho, Eno1, Eno1b, Enpep, Enpp1, Epas1, Epb41l4b, Erbb4, Erdr1x, Etnk1, Ets1, Etv6, Faah, Fabp7, Fam124b, Fam177a, Washc2, Fam3c, Fam8a1, Fam91a1, Fap, Fasn, Fblim1,
Fbn1, Fbn2, Fbxo21, Fbxw5, Fgf2, Fgfr3, Fgfrl1, Fhip1b, Fkbp10, Fkbp14, Fkbp1a, Fkbp4, Fkbp9, Flna, Flnb, Fmnl3, Fndc1, Fos, Fosb, Frmd4a, Frmpd1, Fscn1, Fstl1, Fubp3, Fzd4,
Fzd6, Fzd9, G6pdx, Gab2, Gabarapl1, Gal3st3, Galnt2, Ganab, Gapdh, Garem1, Gas1, Gatad1, Gatm, Gbe1, Gdap2, Gdf6, Gdi2, Gdpd1, Glg1, Glul, Gm10163, Kpna2rt, Rps18-ps6, Gm10275, GM10800,
Atp6-ps, Gm12191, Gm12918, Gm13394, Gm15459, Gm15500, GM15662, GM20388, Mtrnr2l7, Gm2a, Ahcyl, Gnai2, Gnas, Gnb4, Gnptab, Golim4, Golt1b, Got2, Gpc6, Gpld1, Gpm6b, Gpr37, Gprc5c, Gpx8, Grb10,
Gria4, Grip2, Grsf1, Gsta4, Gstm7, Gtf3c1, Gucy1a1, Gucy1b1, H2az1, H3f3a, Hcfc1, Hcn4, Hdlbp, Hes1, Hey1, Hey2, Heyl, Hic1, Hip1, Hjurp, H13, Hmcn1, Hnrnpa1, Hnrnpa2b1, Hnrnpab,
Hnrnpk, Hs3st1, Hs6st1, Hs6st2, Hsp90aa1, Hsp90ab1, Hspa4, Hspa8, Hspa9, Hspd1, Hspg2, Htr1d, Htra1, Id1, Id3, Id4, Ier2, Ier5, Igf2, Igfbp2, Igfbp3, Igfbp4, Igfbp5, Igfbp7, Igsf11,
Ildr1, Impdh2, Inhba, Inpp5b, Inpp5j, Inppl1, Iqce, Iqgap1, Irf2bp2, Irs1, Itga1, Itga5, Itga6, Itga9, Itgav, Itgb1, Itgb8, Itpr1, Itpr2, Itpripl2, Itsn1, Jag1, Jak1, Jun, Jup,
Kank1, Kat2a, Kazald1, Kazn, Kcna2, Kcnb2, Kcnj10, Kif19a, Kif1b, Kif21a, Kif26b, Kif3c, Kit, Klf4, Klhl23, Klhl42, Kmt2a, Kmt2e, Kndc1, Kpnb1, Kremen1, Lama2, Lama4, Lama5, Lamb1,
Lamc1, Lap3, Lars2, Lbp, Ldhb, Lfng, Lgmn, Lgr6, Lhfpl2, Lima1, Limk2, Lims1, Lipa, Lman1, Aatk, Lmtk2, Lonp2, Loxl1, Loxl2, Lpin1, Lrig1, Lrp1, Lrp8, Lrrc58, Lrrtm4,
Lsamp, Ltbp3, Lyz2, Maged1, Man2a2, Mansc4, Map4, Map4k4, Map9, Mapk9, Marcks, Marco, Masp1, Matn4, Mbp, Mcam, Mcm6, Me2, Me3, Mfhas1, Mfsd2a, Mgat3, Mgll, Mgp, Mink1,
Mki67, Mmp11, Mmp14, Mmp15, Mmp9, Mocs2, Morf4l2, Moxd1, Mpp2, Mprip, Mpz, Mr1, Mrc2, Mrfap1, Msi1, Msn, mt-Atp6, mt-Co2, mt-Co3, mt-Cytb, mt-Nd1, mt-Nd2, mt-Nd3, mt-Nd4, mt-Nd4l,
mt-Nd5, mt-Nd6, Mthfr, Mtss1, Mtss2, Mtus2, Mxd4, Myh10, Myh9, Myo5b, Myzap, N4bp1, Naca, Nacc2, Nadk, Nap1l1, Nav1, Nav2, Ncapd2, Nckap5, Ncor2, Ndst1, Nes, Neu1, Nfasc,
Nfe2l1, Nfe2l3, Nfic, Nfix, Nid1, Nid2, Nme2, Nol6, Nomo1, Nono, Nop56, Notch1, Notch2, Notch3, Notch4, Npm1, Ca2, Nr4a3, Nrarp, Nrcam, Nrip3, Nrp1, Nsd2, Nsun5, Nudt3,
Nudt4, Nxpe3, Oaz1, Oc90, Olfml2a, Osmr, Otor, P3h3, P4ha1, P4hb, Pabpc1, Pacs1, Pacs2, Pakap, Parp1, Pcsk2, Pcyox1, Pcyt1b, Pde5a, Pdgfrb, Pdzd2, Pear1, Peds1, Pfkfb3, Pgam1,
Pgk1, Phc2, Phf21b, Phldb2, Phlpp1, Pkia, Pkm, Pla2g3, Plat, Plekhg2, Plekhh1, Plod1, Plod2, Plp1, Pls3, Plvap, Plxna4, Plxnd1, Pmepa1, Pom121, Por, Postn, Ppic, Ppp1cc, Ppp1r2,
Ppp1r3b, Ppp1r3c, Ppp2r2b, Prc1, Prdm12, Prdx1, Prdx2, Prex1, Prg4, Prkar1a, Prom1, Prox1, Prrc2a, Prrc2b, Prrc2c, Prss23, Prss36, Psmd7, Ptbp1, Ptgfrn, Ptn, Ptprg, Ptprm, Ptprz1, Pttg1ip,
Pxdn, Qki, Rab11fip4, Rab8b, Rac1, Rack1, Rad21, Ran, Rap1gap2, Rbm24, Rbmx, Rbp1, Rcn1, Rcn3, Rflnb, Rgs3, Rgs5, Rhoa, Rhob, Rhoc, Rhou, Rin2, Rnd1, Rnd2, Rnf150,
Rnf220, Rnpepl1, Rora, Rpl10a, Rpl10a-ps1, Rpl13a, Rpl14, Rpl15, Rpl15-ps3, Rpl18, Rpl19, Rpl23, Rpl28-ps1, Rpl3, Rpl3-ps1, Rpl31-ps8, Rpl32, Rpl34-ps1, Rpl35, Rpl35a, Rpl39, Rpl4, Rpl41, Rpl6, Rpl7, Rpl7a,
Rpl8, Rpl9, Rplp0, Rplp1, Rplp2, Rps11, Rps12, Rps12-ps3, Rps13, Rps14, Rps15, Rps15a, Rps17, Rps19, Rps2-ps13, Rps20, Rps24, Rps25, Rps26, Rps3, Rps3a1, Rps4x, Rps5, Rps6-ps4, Rps8,
Rps9, Rpsa, Rpsa-ps10, Rrbp1, Rrm1, S100b, S1pr3, Sall1, Sall2, Sapcd2, Scube3, Sdc1, Sdc2, Sdk1, Sec16a, Sec31a, Sel1l, Selenom, Selenop, Sema4g, Sema6d, Serinc5, Serpine2, Serpinf1, Sertad4,
Sesn3, Sez6l, Sf3b2, Sfi1, Sfrp1, Sfrp4, Sfxn5, Sgsh, Sh3bgrl, Sh3glb1, Sh3glb2, Sh3pxd2a, Sh3pxd2b, Shank2, Siah1a, Sipa1l1, Ski, Skil, Skp1, Slc13a3, Slc16a6, Slc1a4, Slc20a1, Slc24a3, Slc25a37,
Slc29a1, Slc2a1, Slc2a9, Slc39a14, Slc39a8, Slc45a4, Slc6a14, Slitrk6, Smad5, Smagp, Smc4, Snph, Snrnp200, Snrpn, Socs5, Sod1, Sorcs1, Sorl1, Sox2, Sox21, Sox6, Sox9, Sparc, Sparcl1, Spata13,
Spp1, Spred1, Spry2, Sptan1, Sptbn1, Sptssa, Srebf1, Srgap3, Srsf6, Ssr1, Ssrp1, St8sia2, Stard13, Stc1, Stmn1, Stox2, Sulf1, Sumo2, Svep1, Svil, Syncrip, Taf13, Tagln2, Tardbp, Tbx18,
Tcirg1, Tcp1, Tctn1, Tecta, Tenm3, Tesk2, Tgfa, Tgfb2, Tgfb3, Tgfbi, Tgm2, Timp1, Timp3, Tln1, Tm4sf1, Tmem127, Tmem135, Tmem200a, Tmem221, Tmem229b, Tmem41b, Tmpo, Tmsb4x, Tmx4, Tnc,
Tnfrsf21, Tnks, Tns1, Tns2, Tnxb, Tob1, Top2a, Tpcn1, Tpi1, Tpm3-rs7, Tpm4, Tppp, Tpt1, Tpt1-ps3, Traf3, Trak1, Tram2, Trf, Trib1, Tril, Trim25, Trim28, Trim37, Trpv4, Tspan13,
Tspan3, Tst, Ttc9, Ttyh1, Ttyh2, Tuba1a, Tuba1b, Tubb5, Tubb2a, Tubb2b, Tubb4b, Tubb6, Txndc5, Txnip, Uaca, Uap1l1, Uba1, Ubap2, Unc5b, Vash2, Vcam1, Vegfa, Vill, Vim, Vsir,
Wasf2, Wasf3, Wbp1, Wdr1, Wdr3, Wdr77, Wipf1, Wnt7a, Yipf6, Ywhae, Zbtb20, Zc3h11a, Zcchc14, Zdhhc2, Zfhx4, Zfp185, Zfp354c, Zfp386, Zfp532, Zmat2, Zfp462, Zfp740

Study: GSE83340
